Set: LJP005 HCC515 24H-AS-601245-1.11
Species: Homo sapiens
Database: Enrichr library LINCS L1000 Chem Pert
Set type: genes differentially expressed after treatment with a drug or compound
Resource: https://clue.io/

Up-regulated or higher (103):
PLEKHB2 CD163 SPRR1A CA12 ADM PLAUR JCHAIN SFN UGDH IDS SPRR2B EML3 MAFB IL1RN MTSS1 MMP9 ACP3 IGKC GEM LPL CCL20 KDM7A APOD CHST2 RELB
SPP1 CHI3L1 GABRE ARG2 CNPY3 AQP3 CALML5 VEGFA PLTP AUTS2 SERPINB2 H1-2 ACSL1 SDC2 KRT16 SLC5A3 SLC11A2 PTGDS KLK11 ATP6V0E2 AOC1 FN1 COCH MAOA IFI30
NDRG1 COLEC12 A2M SPRR1B H4C8 SDC4 SELENOP WDR7 TIPARP RNASE1 KRT6A TNC SLC16A7 RTN4 PCP4 PI3 LMO3 C5AR1 NCF2 LGALS8 PTX3 JAG1 CCL2 SHTN1 FUCA1
METRN CTSB KRT14 S100A2 GPX3 PLA2G2A ADAMDEC1 PHLDA2 PSAP PMP22 LTF ALDH3A2 HBB CD14 FCGBP CTSL DPP4 PIK3R3 MKNK1 PLIN2 EMP3 MPP1 H2BC21 COL6A2 SELENBP1
GSTM3 KLK5 CXCL8

Down-regulated or lower (73):
- ACTA2 (actin alpha 2, smooth muscle)
- ADH1B (alcohol dehydrogenase 1B (class I), beta polypeptide)
- AGR2 (anterior gradient 2, protein disulphide isomerase family member)
- AHR (aryl hydrocarbon receptor)
- AMIGO2 (adhesion molecule with Ig like domain 2)
- ANXA10 (annexin A10)
- BDNF (brain derived neurotrophic factor)
- BEX3 (brain expressed X-linked 3)
- C7 (complement C7)
- CCP110 (centriolar coiled-coil protein 110)
- CD44 (CD44 molecule (IN blood group))
- CDK4 (cyclin dependent kinase 4)
- CEACAM6 (CEA cell adhesion molecule 6)
- CEP15 (centrosomal protein 15)
- COL1A1 (collagen type I alpha 1 chain)
- COMMD4 (COMM domain containing 4)
- CXCL12 (C-X-C motif chemokine ligand 12)
- DALRD3 (DALR anticodon binding domain containing 3)
- DENND2D (DENN domain containing 2D)
- DKK3 (dickkopf Wnt signaling pathway inhibitor 3)
- EIF5 (eukaryotic translation initiation factor 5)
- EMG1 (EMG1 N1-specific pseudouridine methyltransferase)
- ERI2 (ERI1 exoribonuclease family member 2)
- FBLN5 (fibulin 5)
- GABRP (gamma-aminobutyric acid type A receptor subunit pi)
- GAS1 (growth arrest specific 1)
- GATD3 (glutamine amidotransferase class 1 domain containing 3)
- GNA15 (G protein subunit alpha 15)
- HLA-DQA1 (major histocompatibility complex, class II, DQ alpha 1)
- IFT27 (intraflagellar transport 27)
- IGF1 (insulin like growth factor 1)
- IMPDH2 (inosine monophosphate dehydrogenase 2)
- IRS1 (insulin receptor substrate 1)
- KRT7 (keratin 7)
- KYNU (kynureninase)
- LMO2 (LIM domain only 2)
- MARCKS (myristoylated alanine rich protein kinase C substrate)
- MRPL12 (mitochondrial ribosomal protein L12)
- MRPL17 (mitochondrial ribosomal protein L17)
- MRPS16 (mitochondrial ribosomal protein S16)
- MYBPC1 (myosin binding protein C1)
- NIPSNAP1 (nipsnap homolog 1)
- OSBPL1A (oxysterol binding protein like 1A)
- OXLD1 (oxidoreductase like domain containing 1)
- P2RX5 (purinergic receptor P2X 5)
- PCSK1N (proprotein convertase subtilisin/kexin type 1 inhibitor)
- PIGP (phosphatidylinositol glycan anchor biosynthesis class P)
- PLS3 (plastin 3)
- PRIM1 (DNA primase subunit 1)
- PROM1 (prominin 1)
- PSPH (phosphoserine phosphatase)
- PTGIS (prostaglandin I2 synthase)
- PYCARD (PYD and CARD domain containing)
- RAD51AP1 (RAD51 associated protein 1)
- RECK (reversion inducing cysteine rich protein with kazal motifs)
- RFC2 (replication factor C subunit 2)
- RFC5 (replication factor C subunit 5)
- RNASEH2A (ribonuclease H2 subunit A)
- RPA3 (replication protein A3)
- SCYL3 (SCY1 like pseudokinase 3)
- SERPINE2 (serpin family E member 2)
- SGCE (sarcoglycan epsilon)
- SLC37A4 (solute carrier family 37 member 4)
- STRA13
- TAF10 (TATA-box binding protein associated factor 10)
- TCFL5 (transcription factor like 5)
- TFPI2 (tissue factor pathway inhibitor 2)
- THBS2 (thrombospondin 2)
- TPBG (trophoblast glycoprotein)
- TPM1 (tropomyosin 1)
- TPM2 (tropomyosin 2)
- XBP1 (X-box binding protein 1)
- YWHAE (tyrosine 3-monooxygenase/tryptophan 5-monooxygenase activation protein epsilon)
